# Genes With A Decrease Of EZH2 Binding In Their Promoter Regions In Corpus Callosum Of BN Vs WT Mice PMID31015293

Organism: Homo sapiens
Source: Enrichr library HDSigDB Human 2021
Set type: gene signatures collected for Huntington's disease research
Resource: https://www.hdinhd.org/

Genes (346):
ABCC4, ABCG2, ACR, ACSBG1, ACTRT2, ADAM23, ADAM9, ADAMTS2, AFAP1, AFG3L1P, ANGPT4, ANK1, ANKFY1, ANKRD66, AOX3P, ARHGAP22, ARHGEF18, ARSB, ATG2A, ATG7, ATP2C1, ATP2C2, AXL, BAIAP2L2, BEGAIN,
BNIP3L, BPIFB4, C2CD4C, CALD1, CAMK2B, CARMIL1, CASZ1, CATSPER1, CCDC141, CCDC150, CCDC169-SOHLH2, CCDC27, CCDC40, CCL27, CD19, CD244, CD8B, CD8B2, CDA, CDC23, CDH13, CDK14, CDK15, CDKN1A, CEACAM18,
CELF5, CLDN17, CLDN4, CLSTN1, COBL, COL13A1, COL23A1, COX19, CPA6, CPNE5, CPXM2, CREB3L2, CRISPLD2, CRYGN, CSPP1, CYP11B1, CYP11B2, CYP2B6, CYP3A43, CYP3A5, DAAM2, DARS2, DAW1, DENND2B, DFFA,
DHCR7, DHX32, DLEC1, DMRT2, DNAH10, DTD1, EDDM13, EFNA2, EFTUD2, EMILIN2, ENTPD7, ERICH4, ESPN, ETFB, FAM181A, FAM184A, FAM221A, FANK1, FBXW12, FCGBP, FGF3, FGF4, FOXI3, FTCD, FXYD6,
FXYD6P3, GAA, GAS7, GCK, GMFG, GMNC, GPR179, GPR26, GRK3, GRM4, GSTT1, HAAO, HIGD1B, HIVEP3, HK1, HMCN2, HMGN1, HOMER3, HOXD4, HP, HPR, HS6ST1, HSD17B13, IFIT3, IFNGR2,
IFT22, IGF2, IGHE, IGHG1, IGHG2, IGHG3, IGHG4, IGHV1-18, IGHV1-2, IGHV1-24, IGHV1-3, IGHV1-38-4, IGHV1-45, IGHV1-46, IGHV1-58, IGHV1-69, IGHV1-69-2, IGHV1-69D, IGHV1-8, IGHV1OR15-1, IGHV1OR15-9, IGHV1OR21-1, IGHV2-26, IGHV3-13, IGHV3-20,
IGHV3-21, IGHV3-23, IGHV3-30, IGHV3-30-3, IGHV3-30-5, IGHV3-33, IGHV3-43, IGHV3-53, IGHV3-64, IGHV3-64D, IGHV3-66, IGHV3-74, IGHV3-9, IGHV3OR16-10, IGHV3OR16-8, IGSF8, IL11RA, IL18RAP, INO80C, IRAG1, ISOC2, ITGA3, ITGAX, ITGB6, ITLN1,
ITLN2, JARID2, KCNH1, KCNK9, KCNS2, KCTD13, KDM4B, KIAA1958, KLHDC8A, KLHL40, KRT16, KRT78, KRT81, KRT83, KRT86, LDC1P, LGALS4, LGI4, LMNTD1, LPCAT4, LRRC17, LRRFIP1, LSP1, LSS, LY6D,
MAD2L2, MAN2B2, MARK4, MEGF6, MFGE8, MIA3, MIER2, MIOX, MIR483, MIR598, MLXIPL, MMP20, MREG, MROH1, MRTO4, MTPAP, MUC17, MUC2, MUC4, MUC6, MYBPC2, MYH14, MYOM2, NCKAP5, NDFIP2,
NHEJ1, NPLOC4, NPNT, NQO1, NR5A2, NRXN1, OAS1, OAS3, OLFM1, OR2A14, OR2T6, OR4D10, OSBPL10, OTOP2, PAK5, PALM2AKAP2, PARP4, PAX5, PBX4, PCNT, PHACTR1, PHLDB2, PHLPP1, PIWIL4, PLA2G12B,
PLCB4, POLR2A, POU1F1, POU2F2, PPP2R5A, PPP3CA, PRIMA1, PRKAG3, PROC, PRSS37, PSAPL1, PSMD3, PTPRN, PTPRN2, PZP, RASSF8, RGR, RGS3, RHOU, RIMS3, RIPOR3, RNASE2, RNASE3, SCARB1, SEC14L3,
SEC61B, SEZ6L2, SHANK1, SHC2, SIGLEC14, SIGLEC5, SLC10A2, SLC12A9, SLC22A10, SLC22A25, SLC22A8, SLC22A9, SLC26A5, SLC30A10, SLC44A5, SLC6A12, SMCP, SMYD1, SOAT2, SOHLH2, SPAAR, SPIC, SPINK2, SRGAP3, SRRM4,
SSH1, ST6GALNAC1, ST6GALNAC3, ST7, ST7L, SUGP2, SULT2B1, SULT4A1, SUN2, TAP2, TBC1D8, TDRP, TFAM, TFEB, TMC6, TMEM120B, TMEM219, TMEM74B, TNFRSF8, TNNT2, TNNT3, TNS1, TPCN2, TRAV30, TRAV34,
TRIB2, TRPV4, TSPAN10, TSPAN18, TSPEAR, TTC39A, UGT1A1, UGT1A6, USP7, VAV2, VEPH1, VPS35L, VSIG10L, VWA3A, WDFY4, WFDC8, XAF1, ZBTB46, ZDHHC11, ZDHHC11B, ZDHHC21

Study: PMID:31015293
